MGS1361 Murine male age12wk tib anterior day3 post glycerol injection v day0 GSE45577
Mus musculus, Enrichr library SysMyo Muscle Gene Sets

Study: GSE45577
Set type: genes differentially expressed in disease samples or models against controls
Resource: http://sys-myo.rhcloud.com/

Up-regulated or higher (295):
Pld3 Cd52 Acsl5 Dap Ebi3 Ctsz Ccne1 Anln Hmga2 Lair1 Sh3bgrl3 Fcgr1 Kif11 Sgo2a Knstrn Shcbp1 Cdk4 Cenpe Ccl3 Wdfy4 Mgat5 Slamf8 Akr1b8 Pmch Rab7b
Cstb Psat1 C3ar1 Naip5 C1qc Chil3 Sgpl1 Mpeg1 Csf1r Syce2 Cd53 Nuf2 Il10ra Cdc20 Sirpa Tmem164 Mfsd12 Selplg Fyb1 Gm17122 Cd180 Rad51ap1 Il7r Mmp19 Kcnk13
Nckap1l Edem1 Csf2ra Rbm47 Aoah Hpse Cybb Skp2 Abcc3 Prim2 B4galnt1 Nrros Cd14 Lgmn Plxnb2 Cfp Ifitm6 Gal Glipr1 Tlr2 Cd300ld Cthrc1 Apoe Mcm3 Gcnt1
Pole2 Foxm1 Arhgap30 Cklf Cd5l Coro2a Rfwd3 Thy1 Sfrp2 Tlr7 Rgs18 Ptprc Arl4c Cdc25c Dlgap5 Fermt3 Cd44 Btk Anxa5 Cdca7l Tlr1 Man2b1 Fgr Unc93b1 Slfn8
Ccna2 Bub1b Plek Emp3 Hexb Clec4a3 Man2a1 Prr11 Slc7a7 Ptpn6 Reep4 Apobec3 Ly86 Ska3 Gdf3 Pilrb1 Birc5 Rac2 Ccn4 Pclaf Arrb2 Slc13a3 Cks1b Ezr Slfnlnc
Apoc2 Ms4a7 Soat1 Slc15a3 Efemp2 Cdkn3 Racgap1 Cdk1 Ckap2 Itgax Tbxas1 Wdhd1 Mcub Kcnab2 Ncapg Cd68 F7 Gla Ncf4 Slfn1 Cd300a Gpr183 Abcg3 Mymx Npl
Myof Arl6ip1 Cyba Adcy3 Laptm5 Igsf6 Ccnb2 Pld4 Cyth4 Havcr2 Fmn1 Zbp1 Melk Ikzf1 Pik3r5 Cd300lb Cenpi Plxnc1 B4galt6 Cd86 Cdc25b Dram1 Gpsm2 Tifab Trim59
Tlr13 Espl1 Grn Emb Me2 Naglu Smc2 Trip13 Tmem106a Rassf4 Stab1 Il10rb Vav1 C1qa Fcer1g Adam12 Hexa Kif20a Ifi209 Nfam1 Ccl7 Dnah11 Capg Atp6v0d2 Dok1
Rrm2 Aurkb Tnfrsf13b Clec4d Otulinl Ttk Lig1 Cdca3 Glb1 Lcp2 Gusb Cdca8 Atp8b4 Naip2 Arhgap45 Tfec Hck Was Pkib Spdl1 Fcgr2b Basp1 Ccr2 Top2a Pbk
Clspn Fosl1 Cdca5 Emilin2 Akr1c13 Cotl1 Arhgap11a Dse Kif22 Cd200r1 Ms4a4c Ncapd2 Galns Rab32 Ccnb1 Steap1 Sulf2 Fcgr4 Incenp Ckap2l Pgd Ncaph Abcg1 Sla Cdc6
Iqgap2 Myo1f Pltp Tyrobp Gpr65 Msr1 Inpp5d Trem2 Lpxn C5ar1 Slc38a1 Tnfaip8l2 Bub1 Sash3 Myo1g Kif4 Frrs1 Ddost Kntc1 Ltbp2 Gpnmb Ncapg2 Alox5ap Rassf5 Arhgef39
H2-DMb1 Abracl AF251705 Tnn Ly9 Cenpn Rpl13a Ms4a6b Cenpk Adam8 H2-DMa Sox11 Wfdc17 Hk3 Ctss Lat2 Ptpre Itgb2 Amz1 Mcm5
